AB-10-RE65_1uM
Homo sapiens, Harmonizome dataset NIBR DRUG-seq U2OS MoA Box Gene Expression Profiles

Dose=1uM, 3-Hydroxy-4-[6-[methyl-(2,2,6,6-tetramethylpiperidin-4-yl)amino]pyridazin-3-yl]benzonitrile, splicing modulator targeting RNU1-4, SNRPC, RNU1-3, RNU1-2, RNU1-1 (Novartis, 136253042)

Link: https://pubchem.ncbi.nlm.nih.gov/compound/136253042
Set type: drug perturbation
Association: gene-drug perturbation associations by differential expression of gene following drug perturbation
Measurement: gene expression by RNA-seq

Increased expression (7):
- TMEM208 (transmembrane protein 208)
- RPL41 (ribosomal protein L41)
- RCC1 (regulator of chromosome condensation 1)
- VAPA (VAMP associated protein A)
- CHMP2A (charged multivesicular body protein 2A)
- NSUN5 (NOP2/Sun RNA methyltransferase 5)
- GPX1 (glutathione peroxidase 1)

Decreased expression (18):
- PHF19 (PHD finger protein 19)
- PITPNB (phosphatidylinositol transfer protein beta)
- FBL (fibrillarin rRNA 2'-O-methyltransferase)
- SLC6A4 (solute carrier family 6 member 4)
- ANXA11 (annexin A11)
- PDXDC1 (pyridoxal dependent decarboxylase domain containing 1)
- ZCCHC17 (zinc finger CCHC-type containing 17)
- XRN2 (5'-3' exoribonuclease 2)
- NDUFA7 (NADH:ubiquinone oxidoreductase subunit A7)
- CYB5B (cytochrome b5 type B)
- USP5 (ubiquitin specific peptidase 5)
- UBL4A (ubiquitin like 4A)
- CNFN (cornifelin)
- GNB5 (G protein subunit beta 5)
- SNAPC3 (small nuclear RNA activating complex polypeptide 3)
- STAT1 (signal transducer and activator of transcription 1)
- STK4 (serine/threonine kinase 4)
- DENND5A (DENN domain containing 5A)
